BRD-K01121114_AT-MLPCN CSC-006_PL21_6.0_h_10.0_um
Homo sapiens, Harmonizome dataset LINCS L1000 CMAP Signatures of Differentially Expressed Genes for Small Molecules

Set type: small molecule perturbation
Association: gene-small molecule associations by differential expression of gene following small molecule perturbation
Measurement: gene expression by L1000 assay

Increased expression (102):
IGLV1-40, 1060P11.3, DDIT4, IGHD, LAMP3, SGK1, NNMT, NUPR1, IGKV4-1, SLC7A11, IGLJ3, HP, KYNU, SNX10, KRT7, PHGDH, ALOX5, S100A9, NAMPT, NEFM, LMO3, BTG3, SLC7A5, TFAP2B, XIST,
DDIT3, PCK2, ANXA3, SERPINB1, SOD2, IGKV1-5, SELENOP, MEST, RBM47, GPNMB, TPD52L1, TRIM29, DAB2, MGLL, MTHFD2, RGCC, CLEC2B, CDC5L, RAD51AP1, IFRD1, RIOK3, OXTR, H2AC6, IGKC, NIBAN1,
NFIL3, IGL, H2BC12L, WARS1, H1-2, EIF5, CAV2, CPE, AARS1, C1QB, C1QA, IGHM, SLC3A2, CEMIP, SHC1, LTF, SCNN1A, SPATS2L, PEG10, MCCC1, TP53, G0S2, TBC1D31, CP, SLC38A1,
BGN, SPOCK2, CD24, ATF3, ATF5, SRD5A1, PHLDA1, GUSBP11, NEB, BBOX1, S100P, ASNS, CAV1, IGLV3-19, PSAT1, ITM2A, RHOBTB3, RBBP8, TSC22D3, A2M, TRIB3, IGLL3P, GDF15, CD163, MTUS1,
TFAP2C, RUNX1T1

Decreased expression (46):
DNAJA1, NT5DC2, PNP, EIF4A1, CD200, ID4, ENO2, LTBP1, NOTCH2, SST, TFF1, SRSF2, TMED10, CALM1, HES1, SRSF5, ELF1, CX3CR1, TMEM97, TSLIG3A, UBL3, DDX3Y, HSPA8, LDLR, NOP53,
LRP8, PTP4A2, SLC20A1, EIF1AY, DACH1, SLC30A1, BCHE, ABCA8, SLC5A6, BEX1, HSPH1, REG3A, FCGBP, EBP, HSPA1A, DEFA5, GNG11, SLC4A4, EGR3, REG1A, MGAT2
